Gene set: BRD-K02216544_3-cyclohexyl-6-[4-(2,3-dichlorophenyl)piperazin-1-yl]pyrimidine-2,4(1H,3H)-dione_VCAP_24.0_h_10.0_um
Species: Homo sapiens
Database: Harmonizome dataset LINCS L1000 CMAP Signatures of Differentially Expressed Genes for Small Molecules
Set type: small molecule perturbation
Association: gene-small molecule associations by differential expression of gene following small molecule perturbation
Measurement: gene expression by L1000 assay

Increased expression (29):
CCNB2, HOXC10, ACSL3, DLD, LTF, SOX4, ZEB1, COL5A2, CENPU, VTCN1, COL9A3, RARRES1, CLDN3, COMP, CSRP1, ACSL1, TTC3, TNFRSF10B, INHBA, NFIB, PIK3R1, SC5D, IDI1, ENC1, PDE4B,
PCLAF, GARRE1, CYP1B1, INSIG1

Decreased expression (25):
- LAMA3 (laminin subunit alpha 3)
- 1060P11.3
- SERPINB4 (serpin family B member 4)
- STAR (steroidogenic acute regulatory protein)
- EIF5 (eukaryotic translation initiation factor 5)
- KCNK3 (potassium two pore domain channel subfamily K member 3)
- LY6D (lymphocyte antigen 6 family member D)
- NTS (neurotensin)
- FGG (fibrinogen gamma chain)
- IFI27 (interferon alpha inducible protein 27)
- RXYLT1 (ribitol xylosyltransferase 1)
- RHCG (Rh family C glycoprotein)
- KRT6A (keratin 6A)
- PARP1 (poly(ADP-ribose) polymerase 1)
- GSTA1 (glutathione S-transferase alpha 1)
- ZDHHC11 (zDHHC palmitoyltransferase 11)
- SERPINA5 (serpin family A member 5)
- DLK1 (delta like non-canonical Notch ligand 1)
- KRT13 (keratin 13)
- LUM (lumican)
- PPL (periplakin)
- SERPINB3 (serpin family B member 3)
- AQP3 (aquaporin 3 (Gill blood group))
- PDZK1IP1 (PDZK1 interacting protein 1)
- RRAD (RRAD, Ras related glycolysis inhibitor and calcium channel regulator)
